Gene set: CPC005 PC3 24H-bw-b 70c-10.0
Species: Homo sapiens
Database: Enrichr library LINCS L1000 Chem Pert
Set type: genes differentially expressed after treatment with a drug or compound
Resource: https://clue.io/

Up-regulated or higher (44):
CRYGB EIF5A EIF1AX HNRNPH3 APOE RETREG2 CCDC144A CNPY2 EPAS1 GAPDH COMMD4 CCND1 AOX1 SGF29 CRYGC OXA1L CRAT DLGAP4 ADH5 BEND5 EBLN2 CGREF1 HDAC6 NR2F6 CASP10
CORO1A ETS2 CCL5 CRTC3 ATF1 PMPCA EPS8 PNLIPRP2 ETV2 RECK HESX1 EHMT1 GYS1 CHMP1B CRY2 ITGB3 HNRNPH2 AP3S2 ST3GAL6

Down-regulated or lower (13):
ACAA2, CCNC, CHML, CHRNA5, COPZ1, HSPA1L, IFNGR1, IQCH, ITCH, MAP2K2, PLSCR2, PTPN13, PTPRJ
